CPC004 A375 6H-ro 31-8220 mesylate-10.0
Homo sapiens, Enrichr library LINCS L1000 Chem Pert

Set type: genes differentially expressed after treatment with a drug or compound
Resource: https://clue.io/

Up-regulated or higher (115):
ITGB4, RRN3, HUNK, RNF19B, AP2B1, CD44, BBIP1, TMPRSS3, COX7C, CAPN9, CNPPD1, AKIRIN2-AS1, COPZ1, CEND1, ESR1, CNOT1, NOS2, ASB4, ALG12, ATXN2L, HSPB6, CLDND1, SNRPD3, ZBTB24, NR3C1,
AKR1A1, CAND1, APOA1, PTMA, DOCK9, MAPRE3, C6orf62, ZNF512B, KCND3, IFT81, NR0B1, CLCN4, IFNA10, NR4A3, ABCE1, ADSL, LHCGR, GYG2, MYCBP, GAPDH, NOP14-AS1, WWC2, AP1S1, CCR1, TPI1,
ITGA2B, TBC1D1, OGT, KIF22, AGER, PRKCI, ARMC6, KLK13, NR0B2, CAND2, CCL4, DPT, DCAF11, PPAN, E4F1, SHTN1, EPS8L2, IER3IP1, WDR59, GJD2, ART3, AHCYL2, PATJ, ETF1, PHC1,
ATP2A3, WASHC3, CIB2, RNH1, C2CD2L, GTF2H2B, IL16, BCKDHB, TGFB2, ENTPD4, ATP6V0E1, SEC63, OLFML2B, SYNRG, CPA2, DTNA, HUS1, RPAIN, FZD4, FAM135A, MLN, ADAP1, DNASE2, RIPOR1, ATP5MJ,
PROM1, G3BP2, UTP14A, APOE, ITPR1, COLGALT2, ARHGAP19, CLEC10A, HEXB, ITIH4, FEN1, BCL6, EI24, LILRA6, HAVCR1

Down-regulated or lower (124):
- SGCB (sarcoglycan beta)
- FKBP4 (FKBP prolyl isomerase 4)
- RXYLT1 (ribitol xylosyltransferase 1)
- ARID3B (AT-rich interaction domain 3B)
- COL14A1 (collagen type XIV alpha 1 chain)
- ACAT1 (acetyl-CoA acetyltransferase 1)
- GNPDA1 (glucosamine-6-phosphate deaminase 1)
- ADH5 (alcohol dehydrogenase 5 (class III), chi polypeptide)
- CEP131 (centrosomal protein 131)
- EGFR (epidermal growth factor receptor)
- NNT (nicotinamide nucleotide transhydrogenase)
- CCDC40 (coiled-coil domain 40 molecular ruler complex subunit)
- LIPA (lipase A, lysosomal acid type)
- GNA12 (G protein subunit alpha 12)
- ALX3 (ALX homeobox 3)
- ATP2C1 (ATPase secretory pathway Ca2+ transporting 1)
- COQ8A (coenzyme Q8A)
- PTK2B (protein tyrosine kinase 2 beta)
- WASHC5 (WASH complex subunit 5)
- GOSR2 (golgi SNAP receptor complex member 2)
- BCR (BCR activator of RhoGEF and GTPase)
- IARS2 (isoleucyl-tRNA synthetase 2, mitochondrial)
- SNTB2 (syntrophin beta 2)
- NUP93 (nucleoporin 93)
- USP1 (ubiquitin specific peptidase 1)
- DDX4 (DEAD-box helicase 4)
- HEG1 (heart development protein with EGF like domains 1)
- STAT3 (signal transducer and activator of transcription 3)
- EML3 (EMAP like 3)
- PTPRK (protein tyrosine phosphatase receptor type K)
- ATP8B3 (ATPase phospholipid transporting 8B3)
- ADAM28 (ADAM metallopeptidase domain 28)
- ATXN7L1 (ataxin 7 like 1)
- CNOT4 (CCR4-NOT transcription complex subunit 4)
- DMAC2L (distal membrane arm assembly component 2 like)
- CSNK1A1 (casein kinase 1 alpha 1)
- NREP (neuronal regeneration related protein)
- ANXA5 (annexin A5)
- KIF14 (kinesin family member 14)
- AURKA (aurora kinase A)
- DEPDC5 (DEP domain containing 5, GATOR1 subcomplex subunit)
- DIAPH1 (diaphanous related formin 1)
- CALM1 (calmodulin 1)
- PRDX6 (peroxiredoxin 6)
- BIRC3 (baculoviral IAP repeat containing 3)
- CHM (CHM Rab escort protein)
- ESR1 (estrogen receptor 1)
- CRIM1 (cysteine rich transmembrane BMP regulator 1)
- CENPC (centromere protein C)
- ANO2 (anoctamin 2)
- DNAL4 (dynein axonemal light chain 4)
- FZD8 (frizzled class receptor 8)
- AKAP13 (A-kinase anchoring protein 13)
- CCND3 (cyclin D3)
- JMJD6 (jumonji domain containing 6, arginine demethylase and lysine hydroxylase)
- PCM1 (pericentriolar material 1)
- DDX19A (DEAD-box helicase 19A)
- BSPRY (B-box and SPRY domain containing)
- ARHGAP25 (Rho GTPase activating protein 25)
- CREBZF (CREB/ATF bZIP transcription factor)
- HDGFL3 (HDGF like 3)
- AASS (aminoadipate-semialdehyde synthase)
- ZNF586 (zinc finger protein 586)
- CD6 (CD6 molecule)
- FLOT1 (flotillin 1)
- NOSIP (nitric oxide synthase interacting protein)
- JADE2 (jade family PHD finger 2)
- CCDC33 (coiled-coil domain containing 33)
- CAPRIN1 (cell cycle associated protein 1)
- RAB3GAP1 (RAB3 GTPase activating protein catalytic subunit 1)
- RPN1 (ribophorin I)
- PHGDH (phosphoglycerate dehydrogenase)
- ATP6V1C1 (ATPase H+ transporting V1 subunit C1)
- SYNGR3 (synaptogyrin 3)
- OXA1L (OXA1L mitochondrial inner membrane insertase)
- CPSF1 (cleavage and polyadenylation specific factor 1)
- GJB1 (gap junction protein beta 1)
- TP53BP1 (tumor protein p53 binding protein 1)
- AUH (AU RNA binding methylglutaconyl-CoA hydratase)
- ARIH2 (ariadne RBR E3 ubiquitin protein ligase 2)
- MELK (maternal embryonic leucine zipper kinase)
- ARL1 (ARF like GTPase 1)
- BTG3 (BTG anti-proliferation factor 3)
- YJU2 (YJU2 splicing factor homolog)
- ALOX12 (arachidonate 12-lipoxygenase, 12S type)
- FKSG49 (hepatocellular carcinoma-associated antigen HCA25b)
- SESN1 (sestrin 1)
- CELF3 (CUGBP Elav-like family member 3)
- GNAS (GNAS complex locus)
- CD84 (CD84 molecule)
- KLHL21 (kelch like family member 21)
- STAT5B (signal transducer and activator of transcription 5B)
- SDHB (succinate dehydrogenase complex iron sulfur subunit B)
- ALDOB (aldolase, fructose-bisphosphate B)
- EZH1 (enhancer of zeste 1 polycomb repressive complex 2 subunit)
- HTATSF1 (HIV-1 Tat specific factor 1)
- DAXX (death domain associated protein)
- PGRMC1 (progesterone receptor membrane component 1)
- CTSD (cathepsin D)
- HROB (homologous recombination factor with OB-fold)
- XPNPEP2 (X-prolyl aminopeptidase 2)
- TBXA2R (thromboxane A2 receptor)
- CYLD (CYLD lysine 63 deubiquitinase)
- ANGPTL2 (angiopoietin like 2)
- LYRM1 (LYR motif containing 1)
- GFER (growth factor, augmenter of liver regeneration)
- GINS4 (GINS complex subunit 4)
- CDKN1C (cyclin dependent kinase inhibitor 1C)
- CREB1 (cAMP responsive element binding protein 1)
- ASIC2 (acid sensing ion channel subunit 2)
- INPP1 (inositol polyphosphate-1-phosphatase)
- HFE (homeostatic iron regulator)
- ELF5 (E74 like ETS transcription factor 5)
- SEC61A2 (SEC61 translocon subunit alpha 2)
- ASB1 (ankyrin repeat and SOCS box containing 1)
- HSPH1 (heat shock protein family H (Hsp110) member 1)
- AKT3 (AKT serine/threonine kinase 3)
- SOX11 (SRY-box transcription factor 11)
- CCL5 (C-C motif chemokine ligand 5)
- ARSL (arylsulfatase L)
- CAB39 (calcium binding protein 39)
- METRN (meteorin, glial cell differentiation regulator)
- KHDC4 (KH domain containing 4, pre-mRNA splicing factor)
- BABAM2 (BRISC and BRCA1 A complex member 2)
